Organism: Homo sapiens
Source: Enrichr library LINCS L1000 Chem Pert
Set type: genes differentially expressed after treatment with a drug or compound
Resource: https://clue.io/

Up-regulated or higher (16):
CDKN2C SEL1L3 XAF1 SHC1 ZDHHC11 IQGAP1 HOXB2 LY6E IFIT1 MS4A3 MFHAS1 PAN2 CDKN1A MDFIC HOXA10 RSAD2

Down-regulated or lower (56):
GPRC5B AKR1B10 GPX2 GAL NEDD9 POSTN MREG CYP51A1 TFRC SERPINE1 COQ8A MAP1B SAMD4A EDN1 FERMT2 FGG S100A2 PDLIM3 MCAM IL17RB IGKC TRIM29 CP MMP7 FABP4
JAG1 ATF3 S100P INSIG1 RRP12 PRR7 BCAT1 GLUL ACTG2 PRKCH IGFBP1 FAM171A1 KRT14 SPARCL1 PACSIN2 CNN1 SYBU CSRP1 C3 DHCR7 GPM6B MYBPC1 SCD AKAP12 BCL2A1
REEP5 TSPAN7 EGF CD14 HMGCS1 CD93

Gene list: LJP007 HA1E 24H-AT7867-0.04
